Organism: Homo sapiens
Source: Enrichr library RNAseq Automatic GEO Signatures Human
Set type: genes differentially expressed between conditions of a GEO RNA-seq study

Up-regulated or higher (250):
ABRACL, AC006116.27, AC141272.1, AC233755.1, AC233755.2, ADAMDEC1, AGA, AIM2, AQP9, ASPM, ATF3, ATP6AP2, BCL2A1, BIRC3, BUB1, CALHM6, CARD16, CASP5, CCL18, CCL2, CCL3, CCL4, CCL4L2, CCL8, CCN1,
CD69, CD79A, CH17-212P11.4, CH17-224D4.1, CH17-262H11.1, CH17-60O17.5, CH17-60O17.7, CH25H, CIAO2A, CLEC4D, COXFA4L3, CR1, CTD-2007N20.1, CTD-2021K4.1, CXCL10, CXCL11, CXCL13, CXCL2, CXCL3, CXCL6, CXCL8, CXCL9, CXCR4, CYRIB, CYTIP,
DAPP1, DRAM1, DSC2, DUSP2, DUSP5, EAF2, ECT2, EEF1A1P5, EVI2A, FAS, FBXO5, FCGR1A, FCGR1BP, FCGR3B, FOS, FOSB, FUT8, GBP5, GCH1, GGH, GJB2, GPR183, GPR65, GPR84, GZMA,
GZMK, H3C12, HMMR, HPS5, HSPE1-MOB4, ICOS, ID2, IGHA1, IGHA2, IGHG3, IGHJ2, IGHJ3, IGHJ4, IGHJ5, IGHM, IGHV1-18, IGHV1-2, IGHV1-24, IGHV1-3, IGHV1-46, IGHV1-58, IGHV1-69, IGHV1-69-2, IGHV2-26, IGHV2-5,
IGHV2-70, IGHV3-11, IGHV3-13, IGHV3-15, IGHV3-20, IGHV3-21, IGHV3-23, IGHV3-30, IGHV3-33, IGHV3-43, IGHV3-48, IGHV3-49, IGHV3-53, IGHV3-66, IGHV3-7, IGHV3-72, IGHV3-73, IGHV3-74, IGHV3OR16-9, IGHV4-28, IGHV4-31, IGHV4-34, IGHV4-39, IGHV4-4, IGHV4-55,
IGHV4-59, IGHV4-61, IGHV5-51, IGHV6-1, IGKC, IGKJ1, IGKJ2, IGKJ3, IGKJ4, IGKJ5, IGKV1-12, IGKV1-16, IGKV1-17, IGKV1-27, IGKV1-33, IGKV1-5, IGKV1-6, IGKV1-9, IGKV1D-13, IGKV1D-39, IGKV1D-8, IGKV2-24, IGKV2-28, IGKV2-30, IGKV2D-29,
IGKV3-11, IGKV3-15, IGKV3-20, IGKV3D-11, IGKV3D-15, IGKV3D-20, IGKV3OR2-268, IGKV4-1, IGKV6-21, IGLC1, IGLC2, IGLC3, IGLL5, IGLV1-36, IGLV1-40, IGLV1-44, IGLV1-47, IGLV1-51, IGLV2-11, IGLV2-14, IGLV2-23, IGLV2-8, IGLV3-1, IGLV3-19, IGLV3-21,
IGLV3-25, IGLV4-60, IGLV4-69, IGLV5-45, IGLV6-57, IGLV7-43, IGLV7-46, IGLV8-61, IL10, IL1B, IL6, IL7R, IRF4, ITGA4, JCHAIN, JTB, KBTBD8, KCNK2, LUZP6, LXN, MAN2A1, MMP1, MMP13, MNDA, MOXD1,
NAMPT, NFIL3, NFKBIZ, NME1, NMI, NR4A2, OSTC, PCNA, PDCD1LG2, PDK1, PIM2, PMAIP1, PNP, PRDM1, PRDX4, PSME2, PTGS2, QPCT, RCAN1, RFK, RGS1, RGS2, RIPK2, RP11-572P18.1, RP11-724O16.1,
RPL17-C18orf32, RPL22L1, S100A9, SEC11C, SELE, SLAMF7, SLAMF8, SLC2A3, SLC31A1, SLC39A8, SPP1, SRGN, STARD4, TFRC, TIFA, TLR2, TLR8, TMEM107, TNFAIP3, TNFAIP6, TNFSF13B, TTI2, UBD, VNN2, XBP1

Down-regulated or lower (250):
TACC2, SLC25A48, XAB2, ADCY9, INF2, MLLT6, NUMBL, ZC3H4, SLC47A2, AC138969.4, AC009237.8, TEF, NCKAP5L, ABTB1, TCF7L1, PACS2, PHRF1, LTBP4, TTC28, CELF3, PIGZ, AKAP1, SBF1, HDAC5, MGLL,
AKT2, RPAP1, MAML3, PKD1P6, DNAJB2, DUSP8, PHLPP1, PER1, XRCC3, MECP2, NPAS1, NPRL3, ULK1, AHDC1, NCOR2, BCL9L, TFAP4, CYGB, CNOT12, ANKRD11, CHST12, PTPRU, ECHDC2, MEGF8, SLC47A1P1,
RAB11FIP3, ZBTB16, EPN2, RGP1, ASB1, IGF1R, CIRBP, KIAA1671, NRBP2, DVL1, MTSS2, NOL3, OTUD7B, APBB1, FAM219A, MAVS, ZNF423, HSPB1, PPP1R3E, RP11-958N24.1, PLEC, SRCAP, RMND5B, DLGAP4, SORBS3,
TRIM41, THRA, ZBTB7A, NEIL1, STUM, DAB2IP, FUT2, PTCH1, CSF1, ANXA11, TSC2, MAFK, DCTN1, PKD1, PITPNM2, MAPRE3, CYB5R3, PLCD1, RAP2CP1, FBXO31, LZTS2, TSHZ1, C19orf67, CAMTA2, KMT2D,
FOXK1, BCR, TNXB, CNTN2, RHOBTB2, NFIC, TYSND1, ZBTB4, ZFPM2, DHX38, ESPN, SP2, FGD5, KLHL21, PER3, ZFHX2, DEPP1, AMOTL2, PTPRF, HIP1, EDA, OBSL1, ATN1, PRRC2B, SPSB1,
LIMS2, NUMA1, ZNF629, TNRC6C, ZHX2, PLEKHA6, MAP6, SLC27A1, POLE, ITPKB, AFF3, SEMA3B, MXD4, LARP6, PPL, MYO1C, CUEDC1, AL513122.1, INTS1, MEF2D, RUSC2, SAMD4B, TLN2, GIGYF1, ZC3H7B,
CDC42EP4, PHF2, KIAA1614, ENTPD2, PLCD3, SOX13, RERE, AGBL5, PELI3, NPIPA1, MYO15B, GOLGA2P7, ABCA2, ARHGEF40, GSE1, RP1-223H12.5, DAAM2, PER2, LRTM1, LRP5, RILPL1, SLC48A1, NXPH3, PALM, UNKL,
TRIM8, ITGA3, AGAP1, GNA11, ABCA3, GSN, BSN, LDHD, CLUH, PHLDB1, HYI, CD34, TNS2, SNTA1, XYLT2, SPTBN1, SNX21, PCNT, LDLRAP1, NDRG2, JRK, TNK2, CDSN, RGMA, MLYCD,
MTCL2, CBX7, RXRA, PCIF1, EHBP1L1, PIANP, C16orf90, MPRIP, AMN, SCT, SNX33, FADS3, TOM1L2, FXYD2, CIZ1, LMOD1, CPSF4L, PKD1P1, DLG5, RAPGEF3, PRRC2A, IBA57, MINDY1, ERBB2, EHD2,
MICAL3, CNNM3, MPST, KLHL29, CSPG4, CAVIN1, PTPRS, POU6F1, TRIP10, AXL, MKNK2, PNPLA2, CTIF, TNRC18, LAMA5, NPAP1P2, ECE1, MED16, NFIX, CORO2B, GDPD5, SUN2, SYNE3, TNS1, SMARCC2

Gene set: Rnaseq Study Synovial Biopsies GSE89408 3
Study: GSE89408
